Organism: Homo sapiens
Source: Enrichr library LINCS L1000 Chem Pert
Set type: genes differentially expressed after treatment with a drug or compound
Resource: https://clue.io/

Up-regulated or higher (68):
ADAMTS1, ADD3, ALDOC, ATP6V1G1, C1QTNF3, CALM1, CCNE2, CD320, CD59, CEBPA, CTH, CTSK, CYB5R1, DEPP1, E2F2, EAPP, EFNB2, EGFR, ETV1, FABP7, FKBP9, FOSB, GADD45A, GADD45B, H1-2,
H2AC6, H2BC12, H2BC12L, H2BC5, HSPA1A, HSPA6, IFI6, IFRD1, IGF2BP2, INPP4B, IRS2, ISG15, JUN, KIF2C, KLHL21, LAPTM4B, LEF1, LGMN, MEOX2, MLF1, NNMT, NR4A2, PLCB3, PRAME, PSPH,
RAMP1, RNASE6, SAT1, SERPINE2, SNHG32, SPRY4, SPTSSA, SRPX, SULF1, TARBP1, TGFBI, TIPARP, TM4SF1, TSPAN12, TSPAN7, TUBA1A, VWA5A, YBX3

Down-regulated or lower (94):
KRT5, NUP62, DKK1, KRT6B, SUV39H1, SPARCL1, IL1R2, AUTS2, IGHD, SFRP1, TARP, PCP4, ARID4B, KRT15, CRABP2, CMAHP, PTGDS, TACSTD2, EFS, GABRP, TRIM29, PARP2, SCD5, HCAR3, NRIP1,
PYROXD1, TSKU, RRS1, FAS, ZFP36L1, IL1RN, PRR15L, HPGD, SCGB2A2, NAV3, ALDH3A1, BLCAP, S100A9, KLHL9, KEAP1, MAOB, FCER1A, CLDN8, DHRS2, LCN2, PTPRO, CDC20, GZMB, TSC22D2, GPR171,
CES1, PIP, EGR1, CSTA, KRT4, SCGB1D2, CXCL12, LAMP5, FKSG49, CLCA4, BEX1, KRT14, TP63, ZNF652, LMO2, SNAP25, CAST, MEIS2, PCCB, MYLK, S100A8, EGR2, TGFBR2, ADRB2, TGFBR3,
MAL, CAPN2, CTSB, GNLY, LMO4, HBD, TNS3, S100A7, TUBB6, KRT13, HOPX, CEACAM6, ARID5B, WASHC4, CD24, CRISP3, ANKRD12, HMGCS1, KRT7

Gene list: LJP005 MCF7 3H-XMD16-144-10
